Organism: Homo sapiens
Source: Harmonizome dataset LINCS L1000 CMAP Signatures of Differentially Expressed Genes for Small Molecules
Set type: small molecule perturbation
Association: gene-small molecule associations by differential expression of gene following small molecule perturbation
Measurement: gene expression by L1000 assay

Increased expression (95):
1060P11.3 ABAT ACTA2 ADIRF AHNAK2 AK4 ARID5B ASS1 ATP1A2 BAX BTG2 CA12 CCND2 CCNG1 CDKN1A CHI3L1 CLU COL4A5 CPE CRYAB CSTA DCN DDB2 DENND1B DLK1
DNAJB6 DNAJC7 DSE ECHDC2 EEF1A2 EFEMP1 ESR1 FAS FDXR FNBP1 GATA3 GDF15 GDPD5 GJA1 GNA15 GSDME H1-2 H2AC6 H2BC12 HACD1 HERC5 HSPA1A HSPA2 HSPA8 HSPB1
HSPB8 HTR2B ID4 IER5 IL32 KAZN KIZ KRT19 KRT23 MAOA MDM2 MFAP5 MYBPC1 MYL9 ODC1 P3H2 PBX3 PNMA2 PRUNE2 PTGER4 PTGIS PTPRN2 RGS2 RHOB RPS27L
S100A8 S100A9 SAMSN1 SESN1 SLC16A1 SLC38A1 SLC39A6 SLPI SNX6 SPATA20 TCEA2 TFRC TIGAR TMEM106C TMT1A TOB1 TP53 TRIM22 YWHAE ZMAT3

Decreased expression (152):
KDM3A, SPARC, NTS, HLA-DRB1, CSGALNACT1, SFRP1, PLAU, COL9A3, CD55, TSPAN8, TIMP3, TSC22D1, CXCR4, LRRC15, ALDH1A1, SGK1, PMP22, NES, NR3C1, SYNM, HLA-DRA, CCL21, ELK3, TMSB15A, STC1,
THBD, KHDRBS3, SNAP25, NETO2, NRG1, CD74, ENO1, STK32B, CDKN1C, HLA-DMA, FZD7, TM4SF1, ETV1, TFAP2B, NEDD9, MT1X, COL6A2, PHLDA2, CPS1, H1-0, REG3A, LGR4, KLF4, TSPAN4, SH3BP4,
HLA-DQB1, DCBLD2, CD24, SPRY4, TIPARP, APOD, OSBPL10, SCGB2A1, CCN1, PPARG, SPARCL1, FUT8, ASPH, ADGRF5, DUSP4, MGLL, HLA-DPA1, IGFBP5, FN1, ZFP36L1, LPXN, NRN1, IGFBP3, CEACAM6, MARCKS,
CEMIP2, CYP1B1, NDRG1, MLLT11, SPRY2, WWTR1, ITGA6, COL6A1, HLA-DQA1, IGHD, PLAT, COL15A1, TGFBR2, ETS2, IER3, TFF3, KRT7, TMEM158, SLC15A2, ATP2B1, MARCKSL1, COL4A2, CADM1, LIF, PFKFB3,
EFNB2, STX1A, INHBA, TNC, GAS7, VSNL1, PLP1, FGF13, SMAD1, ERBB3, CDC6, NECTIN3, PDE2A, GNE, EDNRB, TFPI2, LEF1, ALDH1A3, CCNE2, TRIB2, GNG11, MAP1B, SCGB2A2, PHLDA1, COL18A1,
BASP1, HOPX, L1CAM, S100B, NRP1, TNFRSF21, IGHM, CXCL1, FOSL1, CDH19, HLA-DPB1, TGFBI, TFAP2C, SPATS2L, FXYD3, C1QTNF3, DUSP6, MS4A1, NPTX1, SLC20A1, AKR1C1, TCF7, SPTBN1, ADD3, ANO1,
MIA, SOX11

Gene list: BRD-A19500257_geldanamycin_A375_24_h_0.04_um
